Regulating Interleukin-2 Engineered Clamps GSE64713 4
Homo sapiens, Enrichr library RNAseq Automatic GEO Signatures Human

Study: GSE64713
Set type: genes differentially expressed between conditions of a GEO RNA-seq study

Up-regulated or higher (250):
ABC7-42404400C24.1, AC003002.4, AC003002.6, AC006116.27, AC011530.4, AC068533.7, AC074141.3, AC108479.2, AC129492.1, ACAD11, ADAM1B, ADAMTS7P1, AGAP4, AIMP1, AL022067.1, AL354828.2, ANKRA2, ANKRD33B, ANXA2R, AP003419.11, B3GALNT1, BBS7, BIRC3, BTBD8, C1QTNF3-AMACR,
CATSPERB, CCL22, CCL4L2, CD274, CD69, CD83, CDRT4, CGAS, CH507-9B2.1, CHRNA6, CKLF-CMTM1, CLMP, CNN2P4, COMMD3-BMI1, COX6A1P2, CRIM1, CSF2, CTAGE4, CTC-359D24.3, CTD-2054N24.1, CTD-2073O6.1, CTD-2207O23.10, CTD-2518G19.1, CTD-2550O8.5, CTD-2583A14.9,
DIPK1A, DMRTC1B, DNAJC27, DUSP8P5, EIF4A1P2, EIF4BP2, ELL2, ELP4, ENO1P4, EPB41L4B, EVA1C, EVI2A, FAM171B, FAM229A, FAM47E-STBD1, FAS, FBXL16, FBXO8, FGF22, FKBP7, FN1, FNBP1L, FNDC8, FTH1P7, GADD45G,
GGT5, GLI1, GLTPD2, GNRHR2, GOLGA8J, GPR153, GPSM1, GTF2H2C, GTF2IRD2P1, H3P6, HBA1, HSP90AB7P, HUS1B, HYKK, ID2, IER3, IFT52, IMPA1, IMPDH1P10, INO80B-WBP1, JCHAIN, JPH4, KBTBD11-OT1, KCNT1, KIR2DL2,
KIR2DL3, KLF2, KLRC1, KLRK1, KNDC1, LEPROT, LPO, LY75-CD302, LYSET, MAP3K8, MAP4K5, MB21D2, MEIG1, MFSD2A, MGC2752, MICE, MICOS10-NBL1, MMP25, MPPED2, MRC2, MTMR6, MTX1LP, NAV3, NBPF15, NBPF25P,
NECTIN1, NFKB2, NFKBIA, NFKBIZ, NPIPB6, NPIPP1, NT5DC1, NT5E, NTN5, NTRK3, NUDT11, NUTM2A, OPN3, OPRL1, OR2A20P, OSBPL6, OVGP1, PDCD1LG2, PDE5A, PDE8B, PEDS1-UBE2V1, PFN1P8, PGAM2, PIGV, PLAC9,
PLLP, PNPLA7, PPEF2, PRDM5, PRKG2, PRODH, PRR36, PSMD14, RAI2, RAPGEFL1, RP1-278E11.3, RP11-123K3.4, RP11-1415C14.3, RP11-176H8.1, RP11-192H23.4, RP11-259G18.3, RP11-335G20.7, RP11-347C12.1, RP11-434D12.1, RP11-438J1.1, RP11-463D19.2, RP11-475I24.9, RP11-529K1.3, RP11-578F21.6, RP11-598P20.5,
RP11-613M10.8, RP11-61N20.3, RP11-686D22.7, RP4-614O4.11, RP5-1022E24.6, RPL5P23, RPSAP9, RRAS, RSU1P1, SCAND2P, SCARF2, SEMA4G, SETD9, SIGLEC10, SLC38A9, SLC3A1, SLC45A1, SLC4A10, SLC51A, SLC7A5P2, SMC1B, SMG1P2, SMIM11, SNRPGP2, SNX15,
SOX8, SRARP, STON1, SUCO, SULT1C2, SYNPO2, TBC1D3D, TGDS, TLR9, TM2D2, TM2D3, TM6SF1, TMC5, TMEM120A, TMEM167A, TMEM265, TNFSF10, TRAF4, TRAPPC13, TRIM6, TRIM74, TSPAN32, UBE2F-SCLY, UBE2Q2P2, UBE2SP1,
UQCR11, USP53, VAMP3, VLDLR, VSIG8, WDR72, WHAMMP2, WNT7A, ZC3H12A, ZDBF2, ZFHX2, ZFP14, ZNF100, ZNF12, ZNF248, ZNF322, ZNF467, ZNF579, ZNF585A, ZNF624, ZNF675, ZNF709, ZNF780A, ZNG1C, ZXDA

Down-regulated or lower (250):
FAH, BBS1, MT2A, CTD-3138B18.4, C10orf105, CKAP2L, SRGAP2D, RP11-468E2.6, AK4, CTC-451P13.1, TNIP3, PMF1, GAPDHP58, PSMA8, PFKFB1, TNNT3, TBC1D3C, RP11-388B24.4, CPSF1P1, HNRNPA1P4, CHADL, BUB1, PHOSPHO2, MTCO1P22, FAM167A,
PLEKHA6, CTD-2207O23.12, LLNLF-173C4.2, CATIP, EFR3B, ILDR1, RP11-372E1.1, DDI2, AGAP7P, CTTN, TOX2, SDK1, RP11-411B6.6, PPP1R14B, ZNF322P1, CENPP, INCENP, COL1A1, CCDC62, PRR5-ARHGAP8, PKM, TUBB2BP1, CORO7-PAM16, RUMY2, AOC2,
RP11-215A21.2, OASL, AP000687.1, SMIM11B, BMS1P15, OXCT2P1, LRRFIP1P1, BCAN, CCNB3, ZNF703, CABLES1, CATSPER1, MCAM, ST6GALNAC2, ADCY3, CYB5R2, DPCD, AKAP6, NUDT15, AL023875.1, LETM2, FOSL1, AL109923.1, SLC36A2, NRGN,
USHBP1, FAIM2, MT3, RP11-294C11.5, PTPRF, MT-ATP8, AC002398.9, KIAA1217, PRR11, GOLGA6L10, EEF1B2P3, SYP, MTCO2P22, UBBP1, RCN3, PHYHD1, SYS1-DBNDD2, CASKIN1, KIF14, CTD-2192J16.17, FAHD2CP, HTATSF1P2, RP11-175P19.2, ASMT, DGCR5,
REEP2, RP11-475C16.1, RP11-1415C14.4, CRIP2, ZNF704, CTD-2575K13.6, RP11-201K10.3, AC008074.1, ANKRD22, SERF1A, AC004381.6, RP11-235E17.2, SMTN, BTNL8, ZNF541, PGF, CTD-2006C1.13, STAG3, FAAP24, MTATP6P2, TNS1, RP11-295K3.1, NOTCH4, MTCO3P12, VWF,
UPK3BL1, EIF4EBP1, IL1R1, MIS18A, GAPDHP71, DHRS4L1, P2RX1, RP11-552F3.12, NXPH4, ABC13-48559800H2.1, ABHD14A-ACY1, H2BC8, SPTBN4, BTBD8, PIERCE1, MYO7A, EEF1GP5, TCAM1P, PARD6G, ACP5, DPPA4, YY2, VEGFA, HNRNPA1P35, HMOX1,
MX1, GAPDHP66, DAPK2, H4C1, CUEDC1, HNRNPA1L3, ACTG1P21, SOAT2, CCDC13, AURKB, KCNS1, GLB1L2, LIN28A, RAB36, GAPDHP60, GTSE1, AC074141.1, MYRF, ARHGEF40, ITPKA, NPHP3-ACAD11, C5orf34, WBP2NL, WDR73, AC243687.1,
POTEE, YBX1P10, RFX2, SDAD1P1, RP11-745A24.2, SPECC1L-ADORA2A, RPL7P9, OR2A7, CTD-2545G14.7, GAPDHP61, HSPG2, ASS1, EHHADH, ARMC9, LIN9, PLPP7, SMOX, RPL3P1, TRO, PCDHGB2, CATSPERG, NCF1C, MCAT, INHBE, RP11-108K14.8,
POLR1G, TMEM237, CLIC3, F12, DDIT4, ST6GALNAC4, GAPDHP68, MT1G, ZDHHC15, C4orf50, RBKS, UPK1A, CNIH2, RIN1, GGN, WNK3, GAPDHP64, C4A, AP000275.65, BICD1, NACA4P, ADD2, RP11-195F19.5, NR1H3, RPL5P30,
MT1X, AMZ1, ITIH5, GTF2IRD1, DPEP3, MTATP6P1, EFNA3, MYO1A, CCDC144CP, H3C12, PRRG2, RAB19, NRSN2, CAMKK1, CLEC18A, GTF2H2C_2, NPIPA8, PHKA1P1, RP1-317E23.6, H4C5, CFAP73, RP11-371E8.4, PKD2L2, TUFT1, RPL41P2
